Propargite Gwas Β-Cell Ptpn2 GSE83781 1
Homo sapiens, Enrichr library RNAseq Automatic GEO Signatures Human

Study: GSE83781
Set type: genes differentially expressed between conditions of a GEO RNA-seq study

Up-regulated or higher (250):
CCDC77, SNAPC1, ALDH1A3, N4BP1, COQ5, SMO, RAI14, KDM2B, DDX31, GH2, TFCP2, ITGB8, EEA1, RLF, PLEKHA5, GJA1, LDHB, MTATP6P1, OSBPL3, ZFP36L1, VGLL3, AAAS, SCAF11, KRT18, POC1B,
CPAP, NELL2, UACA, NUP107, USP53, DCP2, AMOTL2, ZNF740, FBXO34, JDP2, MT-ND2, IFITM3, SLC39A5, ADAMTS9, MT-ND4L, PYM1, SLC4A7, UBD, SINHCAF, SAPCD2, TOB1, TJP1, CORO1C, MEX3A, ROBO3,
MT-ATP6, TIMELESS, PSTPIP2, SCNN1A, ZMYND8, ARL6IP6, CDKN1B, HES1, MCM2, NBPF19, PPFIBP1, FZD7, AEBP2, CPZ, PGM5, IGFBP3, ANAPC5, ATXN7L3B, GOLGA8B, TMEM181, GRHL3, TOP2B, NEDD9, AXL, ABRACL,
MTCO1P40, GOLIM4, P4HA1, TACSTD2, GLDC, MT-ND4, SNRPF, RFC5, NUDCD1, HDAC7, ZNF84, CFB, HNRNPAB, RPAP3, INTS3, LBH, PKP2, EPOP, DENR, CASP7, DDX11, DDX3X, FKBP4, RNF122, RHBDL3,
APAF1, KIF22, MT-ND6, TRIM24, TNFRSF10D, KDSR, IL4R, TEAD2, PLEKHG4B, DSE, PPP1R10, MT-ND1, AMIGO2, SIX5, FGFR2, SLC2A3, ITSN1, MT-ND5, NDC1, PPP1R3B, FABP7, APPL2, TCF4, MT-CO1, ODF2,
MOSPD2, DCAF10, WASHC4, CACNA1A, ALG10B, UNG, MED13L, CEACAM6, FAM107A, DIAPH3, TOX3, IGF2BP2, NOC3L, DYRK2, LYPD6B, CD9, CRABP2, WWC3, RACGAP1, COG2, PHF10, FLRT3, THBS1, WWC1, PTPN11,
PTPN14, MT-ND3, WWC2, LARP4, FGFR1OP2, DDX23, ARHGAP5, MDC1, RYK, LMO3, RBMS2, KMT5A, ZFP42, TANC1, MCRS1, MEX3C, NEUROD4, ARHGEF25, KRR1, FMR1, TOB2, POGLUT3, FGD4, PTGES3, ACACB,
SFSWAP, FZD2, IKBIP, CNTN2, LRRC4, CAMKV, ID3, ATXN2, NRARP, DAPK1, HMGB2, PPP4R1, DNM1L, HSPB8, AJUBA, GPX8, MAB21L4, TGIF1, TMPO, AIF1L, FBXO21, CNOT2, IFIT1, ID2, RND3,
SOX4, MTR, NR2C1, HES5, SOX3, FABP3, RGMA, ZFP36L2, RESF1, MTUS1, JCAD, ABHD11, CLMN, PAWR, ZMYM2, APOBEC3B, MCM4, RAPGEF2, TRIM4, VXN, MTND2P28, MSI1, LTA4H, BTAF1, CPSF6,
AL078584.1, STAT2, MLPH, STK38L, CITED2, VGLL4, RHOU, G3BP1, ZC3H4, CKAP4, CNN3, CT83, CCDC117, EGR1, SETD7, NOTCH2, ZNF266, FIGNL1, TMEM45B, SOX14, MTND4P12, MTX3, GLCCI1, LYPD6, GID4

Down-regulated or lower (250):
RFLNB SLC25A6 EPHX3 SPATA20 IRAK1 DSCAML1 SNTA1 CACNA1D MAP1LC3A SLC32A1 SDK1 ATF5 MAN1A1 BRINP1 RBM4 PNMT KCNJ6 SORCS2 PCSK2 SSR4 EGFL7 ACHE GAL UNC13A PCDH1
PGPEP1 ATG4A ATP6V0A1 GIT1 LYNX1 EEF2 RAB15 VIP EFNA3 SIL1 DPP6 TM6SF1 MTUS2 RALGDS BIRC3 SYT4 BHLHE40 WDR72 RAB3B MPPED1 CSMD3 UBC H1-2 HSPA2 NBEA
CDH22 H2BC4 CHGA NOMO1 COL6A1 CPNE9 TSPAN17 GALC TRH COL1A1 SPOCK2 TMEM63C RP11-1084J3.3 CPD RAB3IL1 CLDN11 SEZ6L SERINC1 SLC9A7 CLN8 DUSP10 DHCR24 LEFTY2 EPHA8 PLOD3
TP53INP2 SULF2 H2AC18 TMEM179 KCNMA1 B3GALNT1 CNTNAP5 UBTD1 VAT1 RUNDC3A RAP1GAP NFASC ATG9A IGFBP7 KCTD7 JAZF1 TUNAR BGN NPNT RBPMS2 ITPK1 CHGB LINC02693 OPRD1 VPS18
CUTA PLD3 SMPD1 SLC8A2 LANCL3 NFE2L1 CDH13 CRMP1 GYG1 SEZ6 PLPPR2 ELFN2 FAM174A COL16A1 CLDN12 GOLGA7B CD276 SEZ6L2 SLC6A4 MAN2B2 RP5-972B16.2 MAMDC2 CNIH2 NNAT TTC7B
SYNE3 PRUNE2 TNC MMP15 IL13RA1 SAMD5 LRP10 PODN TLCD3B PAPSS2 COL4A5 VTN ERAP1 BEX5 GAA TMEM178B H2BC5 HS3ST6 TCEAL2 ASS1 CERS2 RELN ATCAY PDK4 PIGT
RGPD1 SLC39A1 CERS6 KLHL28 GABRB3 NCAM1 SYT17 TGFB1 H3P6 TAPBP H2BC26 PAK3 GFRA3 COL8A1 MYO1D LINGO1 PCDHGA10 ALDH1A1 C1QL3 CPLX2 PSAP SCAMP5 ACVR1C GDAP1 PLXNA3
ACTC1 RTN1 ZDHHC23 DOK6 HMGCLL1 AP2B1 MAN2A2 UNC5B TTR FAM219B CALR COL22A1 CTSD ROR1 AKR1C2 ST8SIA3 EGFL6 TMOD2 PREPL PAX6 DCX PGAP6 GDAP1L1 ADGRG2 DKK3
SLC7A14 UNC80 ACSL4 TPD52 RHBDD2 LINGO2 CNTNAP1 TMOD1 ERV3-1 PARM1 LHFPL4 OSBPL10 ANKH CTSF HYOU1 PIM2 H2AC6 EEF1A2 CNTN5 LAMC2 GPX3 GFOD2 COL4A1 SCGN ZDHHC22
IGF2 SYT7 BMP8A TSPAN7 PROS1 ATP6AP1 LRP1B ATP6V1A SORCS1 SPOCK1 LY6H ELL2 GRIA3 DCHS1 EMID1 PSMD10 NETO1 TMEM132A EMC10 DCC C14orf132 IRGQ CLGN GRN SYNPO
